CPC006 HA1E 6H-pp-30-11.1
Homo sapiens, Enrichr library LINCS L1000 Chem Pert

Set type: genes differentially expressed after treatment with a drug or compound
Resource: https://clue.io/

Up-regulated or higher (68):
- MFNG (MFNG O-fucosylpeptide 3-beta-N-acetylglucosaminyltransferase)
- KDR (kinase insert domain receptor)
- DNAH3 (dynein axonemal heavy chain 3)
- COQ8A (coenzyme Q8A)
- CAPN1 (calpain 1)
- CD3E (CD3 epsilon subunit of T-cell receptor complex)
- ALPK1 (alpha kinase 1)
- CALD1 (caldesmon 1)
- IL27RA (interleukin 27 receptor subunit alpha)
- B4GALT3 (beta-1,4-galactosyltransferase 3)
- PLS1 (plastin 1)
- KCNQ2 (potassium voltage-gated channel subfamily Q member 2)
- CCT6A (chaperonin containing TCP1 subunit 6A)
- ANK2 (ankyrin 2)
- COMT (catechol-O-methyltransferase)
- GPER1 (G protein-coupled estrogen receptor 1)
- CRYGB (crystallin gamma B)
- ATP6V0A1 (ATPase H+ transporting V0 subunit a1)
- ITCH (itchy E3 ubiquitin protein ligase)
- AGK (acylglycerol kinase)
- ADAM17 (ADAM metallopeptidase domain 17)
- CHD5 (chromodomain helicase DNA binding protein 5)
- RELB (RELB proto-oncogene, NF-kB subunit)
- CCNA2 (cyclin A2)
- ADCY3 (adenylate cyclase 3)
- PRAMEF11 (PRAME family member 11)
- ZNF132 (zinc finger protein 132)
- GFPT1 (glutamine--fructose-6-phosphate transaminase 1)
- IGF1R (insulin like growth factor 1 receptor)
- IPO9 (importin 9)
- GAD2 (glutamate decarboxylase 2)
- ALDH7A1 (aldehyde dehydrogenase 7 family member A1)
- CYB561 (cytochrome b561)
- KAZN (kazrin, periplakin interacting protein)
- PPFIBP2 (PPFIB scaffold protein 2)
- LOXL1 (lysyl oxidase like 1)
- BET1 (Bet1 golgi vesicular membrane trafficking protein)
- PSMD9 (proteasome 26S subunit, non-ATPase 9)
- KLHL26 (kelch like family member 26)
- GNG5 (G protein subunit gamma 5)
- NPRL3 (NPR3 like, GATOR1 complex subunit)
- CYLD (CYLD lysine 63 deubiquitinase)
- GBE1 (1,4-alpha-glucan branching enzyme 1)
- TRIB3 (tribbles pseudokinase 3)
- ARID4B (AT-rich interaction domain 4B)
- DST (dystonin)
- CUL5 (cullin 5)
- CCDC144A (coiled-coil domain containing 144A)
- GNA11 (G protein subunit alpha 11)
- EBNA1BP2 (EBNA1 binding protein 2)
- TBC1D1 (TBC1 domain family member 1)
- HK1 (hexokinase 1)
- CD33 (CD33 molecule)
- DHX9 (DExH-box helicase 9)
- ERG28 (ergosterol biosynthesis 28 homolog)
- NPHP4 (nephrocystin 4)
- NR1H2 (nuclear receptor subfamily 1 group H member 2)
- DENR (density regulated re-initiation and release factor)
- GNAI2 (G protein subunit alpha i2)
- CCT8L2 (chaperonin containing TCP1 subunit 8 like 2)
- ELK1 (ETS transcription factor ELK1)
- ANAPC5 (anaphase promoting complex subunit 5)
- TCP11L1 (t-complex 11 like 1)
- APOF (apolipoprotein F)
- CAPN10 (calpain 10)
- NPAS2 (neuronal PAS domain protein 2)
- ASGR2 (asialoglycoprotein receptor 2)
- ARMH3 (armadillo like helical domain containing 3)

Down-regulated or lower (80):
CD28, FOXO1, ARHGAP28, FBXO9, ARAP2, BZW1, HLA-DMA, LIMCH1, CLDN7, MAU2, CENPC, L1CAM, EED, GATA3, GFRA2, DSCC1, GPR31, PLSCR2, LPGAT1, CHI3L1, CD86, NUSAP1, SPINK2, ARHGAP15, PLTP,
PRY, FAT1, APOO, TOMM70, KLHL21, BATF, DEPDC5, BMP1, SLC30A10, FKBP4, EIF3M, CBLN1, ASIC2, CDC16, RFPL2, ECEL1, ERG, AAK1, FNBP1, CBX3, GRAMD4, GOLGA2, EIF4E2, EML3, PLS3,
EPAS1, FAM171A1, PLXNA1, CAMK2A, HOXA10, C22orf31, ADH5, SNX11, DPP6, KAT7, SH3BP5, AGFG2, ATP2B2, EGFL6, NREP, RGS10, RFX1, DDX6, RFX5, PTPRC, HINT1, CALML4, GRIN2C, PLP1, SLC29A1,
GABRB3, CA6, CYLD, HCG4, MRPL19
